BRD-A13021932_BMS509744_MCF7_24_h_10_um
Homo sapiens, Harmonizome dataset LINCS L1000 CMAP Signatures of Differentially Expressed Genes for Small Molecules

Set type: small molecule perturbation
Association: gene-small molecule associations by differential expression of gene following small molecule perturbation
Measurement: gene expression by L1000 assay

Increased expression (168):
OLFM4, TXNIP, DHRS7, TPP1, CYFIP2, PLBD1, OPTN, NR4A2, SMAD3, SGK1, FOSL1, TFF1, SPATA20, GADD45A, SQSTM1, CD46, VIM, SRRM2, NAV2, WSB1, PIK3IP1, TMPRSS2, BTG1, QPCT, GULP1,
FADS1, HLA-E, CD24, NFKBIA, PHLDA1, MYO6, SLC6A14, WDR45, MYC, RND3, FN1, HBD, TCF7, SC5D, GSTM3, CDKN1A, LITAF, GDF15, MAP1LC3B, SCUBE2, TRIM8, KLHL24, DDB2, H2AC6, IDS,
VDAC1, AMIGO2, PERP, GATA3, VCL, ERBB3, DUSP4, CCNG2, GABARAPL1, JAG1, SAT1, SVIL, PHLDA2, YPEL5, RAP1GAP, MMP12, CD55, ABCC3, FHL2, PINK1, PPL, CHGB, LAMC2, PAWR, BTG2,
OBSL1, CEACAM6, ERBB2, PDCD4, DDIT4, CD9, MAST4, IGBP1, PEG3, CDK5RAP3, CTSL, MLPH, CYP1A1, TRIM22, LCN2, IER5, CEACAM5, KRT19, TGM2, KRT6B, RHBDF1, SPOCK1, FOXO4, RIOK3, LTB,
DRAM1, PDZK1IP1, RAI2, HES1, ST6GALNAC2, KDM4B, GOLGA8A, STOM, AREG, DSP, BNIP3L, GRN, RNF128, INHBB, PLCB4, H2AC25, STC2, MMP7, XIST, TACSTD2, SOX4, MARCHF8, TBX3, SOX9, USP9X,
NBEA, TFAP2B, APOD, NEU1, TIPARP, TBC1D9, S100A14, DEPP1, PLK2, SPINK2, TNFRSF10B, MXI1, SERPINB1, LDLR, CCDC92, SFN, KRT14, DUSP5, 1060P11.3, YBX3, HSPA2, N4BP2L2, AGR2, TSC22D3, S100P,
SPINT2, ZNF91, CAMK2N1, WIPI1, SAMD4A, DUSP1, GBP2, HMOX1, HBP1, CST1, GALNT7, RFX5, LPIN1, ZMYM2, FOXO3, MBTPS1, MKRN1, CXCL13

Decreased expression (174):
LMNB1 FOXM1 H2AX OIP5 PCLAF ATAD2 CHEK1 CDH2 TRIP13 KIF14 AUTS2 KIF15 PRC1 SIVA1 PRKACB GRWD1 KIF20A POLE2 CDC20 TACC3 DNAJC9 AHSG RAD54B RCAN1 RAD51
RAD51AP1 LPAR1 ADH1B RNASEH2A ASF1B TNC UBE2C RAB5C MCM10 TK1 ITGAE GINS2 PDLIM1 NCAPH TOMM34 EXO1 SMAD1 CDCA8 FOLR1 IFI44 ENO1 CDCA3 EREG UCHL5 FEN1
USP1 DHRS11 PLK1 ADISSP CENPN MCM5 DOK5 TTK CHL1 NAV3 CCNA2 AQP4 BDH1 DLGAP5 BCHE NEIL3 LAPTM4B CDC45 RRM2 NEK2 NR2F1 GTSE1 BIRC5 GPM6B DCK
MCAM FAH APOB SHC1 GINS1 MAGEA3 CDKN2C TMEM100 MCM2 RFC5 SMC4 TPX2 ZIC1 PAICS TAGLN2 AURKA PXMP2 CFH MELK AKR1B10 RFC2 LIG1 ODC1 SDC2 CDC6
CENPA CDKN3 CEP55 MCM4 FABP7 DSCC1 CIT AGT SKP2 YKT6 CCNE2 SMC2 PSMC3IP RMI1 EED TNFAIP6 GGH CCNB2 RFC4 SPAG5 APOA2 SELENOW CCNF BRCA1 SLC1A3
GPC3 CKS1B FH PHGDH COPS7A TDO2 SHCBP1 ZWINT EFEMP1 SLC4A4 GGCT SERPINA1 GFAP TMPO LOX CD58 SUV39H1 PSRC1 AURKB APOBEC3B CSE1L ORC6 CSRP2 MAD2L1 NCAPG
CDK2 TOP2A PDSS1 FABP5 SPC25 CDK1 PIMREG CHEK2 PBK RFC3 STMN1 TIPIN RCBTB2 MAGEA6 BTG3 NAT1 CENPM LMO4 RACGAP1 DTL DHFR FANCI MYBL2 POSTN
